Organism: Homo sapiens
Source: Harmonizome dataset LINCS L1000 CMAP Signatures of Differentially Expressed Genes for Small Molecules
Set type: small molecule perturbation
Association: gene-small molecule associations by differential expression of gene following small molecule perturbation
Measurement: gene expression by L1000 assay

Increased expression (30):
TXNIP, PBX1, PHACTR2, ACKR3, CXCL10, RASGRP1, 1060P11.3, IGLJ3, IGKV1-5, IGHD, ATP2B4, CAPG, AREG, IGLV3-19, BLNK, XIST, ANKRD36B, RSU1, ALDH2, TSPAN5, REEP1, PLPP3, DSE, HOPX, IGL,
HLA-DQA1, ATP1B1, CD44, IGKC, IGKV4-1

Decreased expression (48):
- SUZ12 (SUZ12 polycomb repressive complex 2 subunit)
- PIGP (phosphatidylinositol glycan anchor biosynthesis class P)
- SLC25A13 (solute carrier family 25 member 13)
- VLDLR (very low density lipoprotein receptor)
- CTSZ (cathepsin Z)
- SLC7A1 (solute carrier family 7 member 1)
- PLK1 (polo like kinase 1)
- CDK19 (cyclin dependent kinase 19)
- PTS (6-pyruvoyltetrahydropterin synthase)
- CD320 (CD320 molecule)
- DCXR (dicarbonyl and L-xylulose reductase)
- TARS1 (threonyl-tRNA synthetase 1)
- GDF15 (growth differentiation factor 15)
- GSTZ1 (glutathione S-transferase zeta 1)
- SMARCA4 (SWI/SNF related BAF chromatin remodeling complex subunit ATPase 4)
- LDLR (low density lipoprotein receptor)
- KDM5D (lysine demethylase 5D)
- GPAA1 (glycosylphosphatidylinositol anchor attachment 1)
- AMD1 (adenosylmethionine decarboxylase 1)
- ST7 (suppression of tumorigenicity 7)
- RPL36 (ribosomal protein L36)
- ATIC (5-aminoimidazole-4-carboxamide ribonucleotide formyltransferase/IMP cyclohydrolase)
- TFF3 (trefoil factor 3)
- HMGCS1 (3-hydroxy-3-methylglutaryl-CoA synthase 1)
- TIMM13 (translocase of inner mitochondrial membrane 13)
- ALDH1A3 (aldehyde dehydrogenase 1 family member A3)
- SOX9 (SRY-box transcription factor 9)
- TM7SF2 (transmembrane 7 superfamily member 2)
- SLC1A1 (solute carrier family 1 member 1)
- MSMO1 (methylsterol monooxygenase 1)
- LBR (lamin B receptor)
- SERPINF1 (serpin family F member 1)
- SCARB1 (scavenger receptor class B member 1)
- ACLY (ATP citrate lyase)
- SMS (spermine synthase)
- FASN (fatty acid synthase)
- KIF20A (kinesin family member 20A)
- RPS4Y1 (ribosomal protein S4 Y-linked 1)
- CCDC85B (coiled-coil domain containing 85B)
- PCOLCE (procollagen C-endopeptidase enhancer)
- CBR3 (carbonyl reductase 3)
- RCN1 (reticulocalbin 1)
- FDFT1 (farnesyl-diphosphate farnesyltransferase 1)
- MAFB (MAF bZIP transcription factor B)
- CXCL14 (C-X-C motif chemokine ligand 14)
- SCD (stearoyl-CoA desaturase)
- NIPSNAP1 (nipsnap homolog 1)
- UBE2C (ubiquitin conjugating enzyme E2 C)

Gene list: BRD-K04546108_JAK3 Inhibitor VI_VCAP_24.0_h_10.0_um
